Gene set: GSE142025 AdvancedDiabetNephrop Hs Kidney
Species: Homo sapiens
Database: Enrichr library Diabetes Perturbations GEO 2022
Study: GSE142025
Set type: genes differentially expressed in disease samples or models against controls
Resource: https://appyters.maayanlab.cloud/#/Gene_Expression_T2D_Signatures

Down-regulated or lower (83):
- IRF4 (interferon regulatory factor 4)
- REG3G (regenerating family member 3 gamma)
- CD7 (CD7 molecule)
- CD48 (CD48 molecule)
- CD79B (CD79b molecule)
- SFRP2 (secreted frizzled related protein 2)
- CPA3 (carboxypeptidase A3)
- GZMK (granzyme K)
- SCEL (sciellin)
- FCER2 (Fc epsilon receptor II)
- CIDEC (cell death inducing DFFA like effector c)
- CD2 (CD2 molecule)
- CADM3 (cell adhesion molecule 3)
- CST6 (cystatin E/M)
- MMP9 (matrix metallopeptidase 9)
- COL1A1 (collagen type I alpha 1 chain)
- CCR2 (C-C motif chemokine receptor 2)
- CCL21 (C-C motif chemokine ligand 21)
- FUT7 (fucosyltransferase 7)
- CD52 (CD52 molecule)
- REG1A (regenerating family member 1 alpha)
- MS4A1 (membrane spanning 4-domains A1)
- TDO2 (tryptophan 2,3-dioxygenase)
- SIT1 (signaling threshold regulating transmembrane adaptor 1)
- COL6A5 (collagen type VI alpha 5 chain)
- CFHR4 (complement factor H related 4)
- MEOX1 (mesenchyme homeobox 1)
- EOMES (eomesodermin)
- RPL36A-HNRNPH2 (RPL36A-HNRNPH2 readthrough)
- TNFRSF6B (TNF receptor superfamily member 6b)
- MYBPC2 (myosin binding protein C2)
- CTSG (cathepsin G)
- MYBL2 (MYB proto-oncogene like 2)
- MMP7 (matrix metallopeptidase 7)
- SAA1 (serum amyloid A1)
- VCAN (versican)
- CD79A (CD79a molecule)
- CCL19 (C-C motif chemokine ligand 19)
- XCL2 (X-C motif chemokine ligand 2)
- ORM2 (orosomucoid 2)
- TNFRSF18 (TNF receptor superfamily member 18)
- CD1C (CD1c molecule)
- CXCR5 (C-X-C motif chemokine receptor 5)
- GPR55 (G protein-coupled receptor 55)
- LCN2 (lipocalin 2)
- SLPI (secretory leukocyte peptidase inhibitor)
- TRAT1 (T cell receptor associated transmembrane adaptor 1)
- SCARA5 (scavenger receptor class A member 5)
- ACKR1 (atypical chemokine receptor 1 (Duffy blood group))
- IL24 (interleukin 24)
- ZNF831 (zinc finger protein 831)
- PTPRCAP (protein tyrosine phosphatase receptor type C associated protein)
- SCG5 (secretogranin V)
- MROH2B (maestro heat like repeat family member 2B)
- OSR2 (odd-skipped related transciption factor 2)
- FAP (fibroblast activation protein alpha)
- SERPINA3 (serpin family A member 3)
- PRG4 (proteoglycan 4)
- IRX6 (iroquois homeobox 6)
- LTF (lactotransferrin)
- TIFAB (TIFA inhibitor)
- CXCL6 (C-X-C motif chemokine ligand 6)
- IGLL5 (immunoglobulin lambda like polypeptide 5)
- LILRA4 (leukocyte immunoglobulin like receptor A4)
- TNFSF12-TNFSF13 (TNFSF12-TNFSF13 readthrough)
- TPSD1 (tryptase delta 1)
- MAS1L (MAS1 proto-oncogene like, G protein-coupled receptor)
- GPA33 (glycoprotein A33)
- SIRPG (signal regulatory protein gamma)
- CD1E (CD1e molecule)
- CDSN (corneodesmosin)
- CCR7 (C-C motif chemokine receptor 7)
- PNOC (prepronociceptin)
- CD3D (CD3 delta subunit of T-cell receptor complex)
- BATF (basic leucine zipper ATF-like transcription factor)
- TMEM132D (transmembrane protein 132D)
- STMN2 (stathmin 2)
- CLEC10A (C-type lectin domain containing 10A)
- LTB (lymphotoxin beta)
- TPSAB1 (tryptase alpha/beta 1)
- CLC (Charcot-Leyden crystal galectin)
- NCR3 (natural cytotoxicity triggering receptor 3)
- CCL18 (C-C motif chemokine ligand 18)
